# Rna-Seq Wnt7B Overexpressing Bone GSE116628 1

Organism: Mus musculus
Source: Enrichr library RNAseq Automatic GEO Signatures Mouse
Set type: genes differentially expressed between conditions of a GEO RNA-seq study

Up-regulated or higher (250):
Slc41a2 Prelid2 Pappa Tnfrsf19 Klhl13 Sorbs2 Ptch1 Scn3a Ptpn13 Irs1 Fgf13 Ccnd1 Adamts8 Gm21778 Gm5834 HIST1H2AP Sstr1 mt-Nd6 Tmem263 Unc5c Rora Pcdhac2 Rpl15 Myl1 Serinc5
Dse Nexn Pcdh7 Vldlr Mef2c Itgav Hpgd Tmem255a Frem2 Fgfr2 Popdc1 Ints8 Yipf7 Col6a5 Gm19131 Dnajb7 Socs2 Psd3 mt-Atp6 6430571L13Rik Nckap1 Plagl1 Gm45234 Ndnf Capn6
Cdc42bpa Serinc1 Nfia Myh2 Rpl10a Slc2a13 Gnai1 Pwwp3b Heyl Zfp711 Phtf2 Rpl38 Ifi44 Loxl4 Sema3d Osr1 Arhgap12 Ell2 Nhsl1 Abi2 mt-Nd3 2510009E07Rik Cald1 Mex3b Ppfia2
H2-Pb Mme Cd83 Nr1d2 Fstl1 Ky Cfl2 Adamts3 Map6d1 Myh1 Mb Cd2ap Emx2 Rpl35rt Atp1b4 Mest Col4a6 Itgb1bp2 mt-Cytb Ddr2 Mtss1 Smyd1 Rag1 Robo2 Ttc3
Tmod4 Zfp931 Pkia Adcy1 Kansl1l Matn3 Gm6325 Dock7 Gm21451 Carmil1 Gria2 Elfn1 Prss35 H2ac23 Itm2a Plekhh1 Twsg1 Gm21596 Npnt St8sia2 Sbk2 Atp8b2 Ttn Bcat1 Aqp4
Ttbk2 Gm10709 Kctd12b Bdh2 Zfhx4 Sh3bgrl Sema5a Ano5 Hspb3 Myot Hdx Gm28819 AU015836 Calml3 Il2ra Wnt5a Myo19 Ano1 Gm28437 Golm2 Gm28661 Smim10l1 Tmem33 Tcf4 Epb41l3
Panx3 Yes1 Nanp Mterf2 Fzd5 Fabp3 Scg5 Angptl2 Gxylt2 1110002E22Rik Hapln1 Pcdhb18 Niban3 Myl2 Esrrb 6820431F20Rik Ckmt2 Cox7a1 Gm17383 Naaladl2 Myl3 Gm16204 Zfp266 Plppr5 Zfp275
Mlf1 Mpdz Tmtc2 Nyap2 Adam12 Ctnna3 Phex Kcnt2 mt-Nd2 Lsm7 Tlr3 Sync Sec23a Tmsb15b2 Cpq Apbb2 Tbc1d12 Aspn Gulp1 Gm6311 Slc13a5 Has2 Filip1l C1qtnf3 Zfp354c
Hmgcll1 3110021N24RIK Plxna2 Myoz2 Rpl37 Zfta Foxf1 Ptprd Kcnma1 Asph Tert Rpl10 Ppm1e Slc5a3 Cd72 Fau Spin4 Erhrt-ps Gm20716 Slc47a1 Omd Dusp19 Ptgfr Fam180a Dcaf12l2
Pard6g Mamdc2 Dynlt3 Trib2 Rbpj-ps3 Zc3hav1l Sh3pxd2a Gpc6 Loxl2 R3hdml Gm28557 Ccdc68 Casq2 mt-Nd4 Pcdhga2 Tnnc1 AI593442 Mmp16 Rhoq Ccng1 Nrep Lmod3 Gm44132 H2ac10 Dipk2a

Down-regulated or lower (250):
Nuak2, Grk6, Dynlt1-ps1, Fmnl1, Smg9, Hnrnpa0, Napsa, Atp1a3, Mark4, Dennd1c, Igkv19-93, Rps6ka1, Gm6293, Gm13394, Gm2451, B430305J03Rik, Cln6, Igkv9-120, Cfap57, Igkv9-124, Clnk, Igkv2-137, Pde1b, BC030867, Gm12671,
Gm10359, Tbkbp1, Gm6560, Rxrb, Gm20431, Ssc4d, Gm12715, Gm10288, Gm8203, Kcnk12, Tmco4, Map1s, Ptk2b, Igkv4-61, Gm13340, Kif1a, Vac14, Igkv1-122, B4galnt1, Gm14494, Unc13d, Fut1, Tsc22d4, Grip2, Ighv1-5,
Ighv2-5, Gm3534, AI837181, Igkv1-88, Hspb9, Gm42420, Atp6-ps, Adamtsl4, Ighv7-3, Igkv4-72, Igkv8-21, Pold2, Eml2, Laptm5, Wbp11, Cnppd1, Foxd4, Mvd, Ighg2c, Gm10705, Cebpb, Cyp4f18, Pate9, Cebpa, Anxa2r1,
Shkbp1, Klhdc9, Prodh, Rogdi, Lrch4, Dynlt4, Tuba8, Gm4149, Il1r2, Igha, Serpina3n, Igkc, Tusc1, Eif4a-ps4, 2510039O18Rik, Gm6136, Chst12, Lipe, Scnn1a, Adam8, Gm11225, Igkv4-80, Amdhd2, Ighv9-4, Rps13-ps2,
Aldh16a1, Pla2g7, E2f1, Zyx, Ssbp4, Rtn4rl2, Rps27a-ps3, Chlsn, Igkv8-24, Tmem40, Aipl1, Gm12895, Rps6-ps4, Pelp1, Shmt2, Spatc1, Hip1r, RP23-402O17.1, Gm12918, Grik3, Med16, Igkv4-79, Gm12896, Epop, Gm13456,
Igkv12-98, Dpep2, Frat1, Ftl1-ps1, Lpcat4, Cftr, Gm10221, Chst13, Chit1, Igkv6-32, Eno1, Gm5869, Tap2, Rpl15-ps3, Zbtb22, Orm1, B930094E09Rik, Capn1, Itih3, Apbb1ip, Rpl37rt, Gm10163, Crlf2, Inpp5j, Gm12091,
Polr1g, Cpne2, Igkv8-28, Erdr1x, GM15662, Gm43302, Rin3, Fgl1, Rnf19b, Csf2ra, Tysnd1, Ighv1-4, Arap1, Sh2d3c, Gm4332, H4c17, Tuba4a, Cd300lf, Inmt, Gm9800, Mid1, Foxg1, Pafah2, Cd14, Dmkn,
Ighv1-54, Gm12033, RP23-144N15.3, Ass1, Creb5, Coro7, Gm43110, RP23-325D10.3, Sema6b, Pigt, Igkv5-43, Npffr1, Ppp1ccb, Ighg3, Igkv4-63, Bin2, Ighv15-2, B4galnt4, Ighg2b, Gm7367, Mef2b, Ier2, Mxi1, Gal3st2b, Sh3bp1,
Myo1g, Gm10481, Sf3a2, Soat2, Mfsd6l, Gga1, Aatk, Apoa2, Agap2, Saa3, Igkv6-25, Igkv8-30, Gm4366, Ubc, Nfil3, Il3ra, Erfe, Gm4735, Igkv13-84, Zxda, Igkv4-74, Gm5786, Tjp3, Gm10123, Klf2,
Gm10293, Sphk2, Selplg, Igkv5-48, Sfn, Bambi-ps1, Nrg2, Spint2, Tmc8, Gm10076, Arrb2, Rimbp2, Lars2, Rpl10a-ps1, Gm7336, Gm38317, Gm5559, Actg-ps1, Ahcy, Rpsa-ps9, Fam229b, Trib3, Vsig4, Ighv10-1, Igkv6-14

Study: GSE116628
